Organism: Homo sapiens
Source: Harmonizome dataset CM4AI KOLF21J CRISPRi Gene Perturbation Atlas
Set type: gene perturbation
Association: gene-gene perturbation associations by differential expression of gene A following perturbation of gene B
Measurement: gene expression by RNA-seq

Increased expression (221):
SCN10A, CD1C, PDYN, HES7, KCNJ5, ASB12, ADH1A, KCNMB1, UNC45B, DRP2, SLC46A3, SCG2, SLC6A2, EDAR, MAGEB3, IL15RA, RLBP1, OR2A25, P2RY6, MS4A6E, NDRG1, CFHR3, C1orf141, MS4A14, LOC105378220,
HIC1, HES2, BTBD19, GALP, GHRH, ZC3H11B, BOD1L2, CHRDL2, SPACA5, OR2B11, OR4D9, LCN15, CPB2, TTLL2, F2, GTPBP6, SETSIP, CRYGN, KRT77, TAS2R13, IL17B, ACKR5, MYH6, SIM1, TCERG1L,
FOXN4, SMLR1, TBC1D3L, C20orf202, APOBEC3A, SMPX, CD300LF, CLDN14, PROP1, ZNF593OS, GNG5B, SERTM2, MINDY4B, GARIN6, NFILZ, SOFU1, PNMA8B, SEPTIN14, PAPOLB, ASB4, UTS2, CCR7, CCR4, PRR18, OR2L5,
LOC124901872, ARHGEF38, NR1I3, PTP4A1, SAA2, GTSF1, C7, CYP4F8, WNT16, DOK7, ABCA9, ARL14EPL, GDF6, TIMD4, STARD6, ABHD15, CATSPERD, ZP1, PTGIR, CAMK2A, ADAM7, LAIR1, FAM177B, CD52, NPBWR1,
BAHCC1, CXCR5, LGALS14, KCNS2, PHOSPHO1, CCDC154, ARR3, GLYATL3, LCNL1, POF1B, HCRT, KLHL6, LMOD2, IL11, SEC14L3, HMGB4, OR13G1, PLA2G2C, KCNA7, ARHGAP40, MEPE, NPM2, DMRTB1, CYTH4, TMPPE,
PRPH2, PPP1R14D, SLC2A2, P2RX2, C20orf144, PTPN22, MESP1, DMRT1, SIGLEC11, CERKL, TTC34, ADIRF, SCN3A, PLGLB2, NUTM2A, TMPRSS15, PIAS4, ST18, PADI4, TGM4, USP17L2, HHIPL2, PPEF1, MT1M, CDC42SE2,
CD80, CACNA2D4, CYBB, FOXG1, CALML5, LRRC31, GPR179, CYP2C19, CDCP2, SACK1A, PROB1, REEP4, SPDYE17, IFT140, PRMT2, THSD4, ZNF195, MAMDC2, RIDA, TAB2, SLC25A46, COL16A1, RBM15, ATXN7L1, ABO,
CERS3, KHDC3L, ADCY4, SDR42E2, SHBG, TMSB15C, AGT, PKHD1L1, OLFML2B, TEX46, DBI, SLC27A1, NAV1, CIAO3, FBL, MEIS2, NYX, ANXA8, AGXT2, DSP, ZNF254, TACR1, MTX2, LHX6, ZBTB18,
MROH8, RFT1, MRAS, TFCP2, MIMS1, EXOSC1, ZDBF2, SLC15A3, CBX5, SOS1, NUCKS1, ANTXR2, C14orf132, APOLTP, CDH2, ALK, TBCK, CCT6A, CMAS, FUT1, NOTCH2NLC

Decreased expression (111):
- SMIM10L2A (small integral membrane protein 10 like 2A)
- TNFSF13B (TNF superfamily member 13b)
- FBXL18 (F-box and leucine rich repeat protein 18)
- ELN (elastin)
- PFKFB1 (6-phosphofructo-2-kinase/fructose-2,6-biphosphatase 1)
- WNT4 (Wnt family member 4)
- STAC3 (SH3 and cysteine rich domain 3)
- SLC66A1 (solute carrier family 66 member 1)
- DCAF10 (DDB1 and CUL4 associated factor 10)
- NGB (neuroglobin)
- NR1I2 (nuclear receptor subfamily 1 group I member 2)
- TMEM236 (transmembrane protein 236)
- CCPG1 (cell cycle progression 1)
- BTNL9 (butyrophilin like 9)
- ANKRD65 (ankyrin repeat domain 65)
- PTPRQ (protein tyrosine phosphatase receptor type Q)
- PRSS22 (serine protease 22)
- PAX3 (paired box 3)
- SLC16A8 (solute carrier family 16 member 8)
- SCNN1G (sodium channel epithelial 1 subunit gamma)
- CIITA (class II major histocompatibility complex transactivator)
- HES3 (hes family bHLH transcription factor 3)
- TMEM151A (transmembrane protein 151A)
- CCDC38 (coiled-coil domain containing 38)
- GMNC (geminin coiled-coil domain containing)
- GPR75 (G protein-coupled receptor 75)
- CCDC68 (coiled-coil domain containing 68)
- MYOT (myotilin)
- SDS (serine dehydratase)
- SIGLEC15 (sialic acid binding Ig like lectin 15)
- SAXO5 (stabilizer of axonemal microtubules 5)
- DAPL1 (death associated protein like 1)
- TCAP (titin-cap)
- HJV (hemojuvelin BMP co-receptor)
- ERFE (erythroferrone)
- CFAP73 (cilia and flagella associated protein 73)
- STRC (stereocilin)
- C17orf114 (chromosome 17 open reading frame 114)
- EPHA10 (EPH receptor A10)
- OPRM1 (opioid receptor mu 1)
- MAMLD1 (mastermind like domain containing 1)
- EMP1 (epithelial membrane protein 1)
- LTB4R2 (leukotriene B4 receptor 2)
- C2orf72 (chromosome 2 open reading frame 72)
- SAMD15 (sterile alpha motif domain containing 15)
- H3C4 (H3 clustered histone 4)
- LY6G5B (lymphocyte antigen 6 family member G5B)
- KCNK10 (potassium two pore domain channel subfamily K member 10)
- PLPPR3 (phospholipid phosphatase related 3)
- EFNA1 (ephrin A1)
- FHIP2B (FHF complex subunit HOOK interacting protein 2B)
- FAM194C (family with sequence similarity 194 member C)
- MAK (male germ cell associated kinase)
- FAM13C (family with sequence similarity 13 member C)
- TMEM64 (transmembrane protein 64)
- GFM1 (G elongation factor mitochondrial 1)
- FAM167B (family with sequence similarity 167 member B)
- LHX8 (LIM homeobox 8)
- TRPC3 (transient receptor potential cation channel subfamily C member 3)
- SNX9 (sorting nexin 9)
- ZSWIM6 (zinc finger SWIM-type containing 6)
- FBXO25 (F-box protein 25)
- JTB (jumping translocation breakpoint)
- ARHGAP9 (Rho GTPase activating protein 9)
- CES3 (carboxylesterase 3)
- SLC4A3 (solute carrier family 4 member 3)
- PRCC (proline rich mitotic checkpoint control factor)
- POLD1 (DNA polymerase delta 1, catalytic subunit)
- HMGCL (3-hydroxy-3-methylglutaryl-CoA lyase)
- LRRC37A (leucine rich repeat containing 37A)
- THAP7 (THAP domain containing 7)
- FTL (ferritin light chain)
- MAFB (MAF bZIP transcription factor B)
- TRANK1 (tetratricopeptide repeat and ankyrin repeat containing 1)
- SH3RF1 (SH3 domain containing ring finger 1)
- TRAM1 (translocation associated membrane protein 1)
- CRTAP (cartilage associated protein)
- LYSMD2 (LysM domain containing 2)
- ZNF844 (zinc finger protein 844)
- LYAR (Ly1 antibody reactive)
- KIF3B (kinesin family member 3B)
- NUP210 (nucleoporin 210)
- TSPYL4 (TSPY like 4)
- PACRG (parkin coregulated)
- MAP3K14 (mitogen-activated protein kinase kinase kinase 14)
- DPY30 (dpy-30 histone methyltransferase complex regulatory subunit)
- TMEM129 (transmembrane protein 129, E3 ubiquitin ligase)
- KIAA0232 (KIAA0232)
- LINGO3 (leucine rich repeat and Ig domain containing 3)
- NPIPA6 (nuclear pore complex interacting protein family, member A6)
- DNAAF19 (dynein axonemal assembly factor 19)
- LAMA4 (laminin subunit alpha 4)
- ZNF837 (zinc finger protein 837)
- CCDC60 (coiled-coil domain containing 60)
- DNAJC15 (DnaJ heat shock protein family (Hsp40) member C15)
- NOS2 (nitric oxide synthase 2)
- GABPA (GA binding protein transcription factor subunit alpha)
- ARL16 (ARF like GTPase 16)
- MRPL13 (mitochondrial ribosomal protein L13)
- TOMM22 (translocase of outer mitochondrial membrane 22)
- AGO4 (argonaute RISC component 4)
- ERF (ETS2 repressor factor)
- UBL7 (ubiquitin like 7)
- UBE2A (ubiquitin conjugating enzyme E2 A)
- CUZD1 (CUB and zona pellucida like domains 1)
- ST7 (suppression of tumorigenicity 7)
- FBXL3 (F-box and leucine rich repeat protein 3)
- HTR1A (5-hydroxytryptamine receptor 1A)
- CNIH1 (cornichon family member 1)
- TIMM44 (translocase of inner mitochondrial membrane 44)
- GPN1 (GPN-loop GTPase 1)

Gene list: RTL8B
retrotransposon Gag like 8B (NCBI Entrez Gene Database, 441518)
